Gene set: artemisinin-7247
Species: Homo sapiens
Database: Harmonizome dataset CMAP Signatures of Differentially Expressed Genes for Small Molecules
Set type: small molecule perturbation
Association: gene-small molecule associations by differential expression of gene following small molecule perturbation
Measurement: gene expression by microarray

Increased expression (98):
ZBTB22, LOC730101, DIPK1A, RAB3A, SLC20A2, LDAH, MTAP, CMKLR2, BCL11A, KMT5A, C1S, PGAP1, STC1, SERGEF, PTPRN2, IFT27, MYRF, PKN1, TMEM212, RNF19B, ABAT, CEP131, TOP3B, SLC22A14, EDIL3,
PHTF2, LRRC61, SIRT6, CCNF, ANKRA2, NCKIPSD, PDCD6, NF2, MICAL3, ZNF500, PPP1R10, GAREM1, DBP, AGT, PHF7, KDELR3, PKNOX1, SYDE1, FAAP100, CIDEB, CD33, IL17RA, TAOK3, NEBL, MTRF1L,
OGFR, ZNF358, THRAP3, CIDEC, IFI44, TLE4, CEACAM6, ZNF783, EYA3, BTN3A1, ANKMY1, KDR, SAFB2, OTUD4, VPS33A, PPP5C, FLOT2, DNAJC8, NAAA, SLC1A4, ELOA2, FAM13A, CEACAM3, PBXIP1, LYPD1,
TJAP1, ELF3, ZNF747, ZC3H7B, MEF2C, SKIC8, NID1, MN1, SLC26A6, AKAP17A, ERMAP, PLEKHM2, VEGFA, PDE4DIP, CEP112, LRRFIP1, PTPN18, IL7, TMCC1, CPPED1, PAIP2B, ZNF274, SEMA5A

Decreased expression (98):
DFFB, NBEAL2, FIP1L1, MAP3K2, DNMT3B, LPAR6, CDC42BPB, COMMD10, MBD5, AP3M2, SAMHD1, CDK5RAP2, NDE1, CHML, HSPA4L, ZNF33B, NUP42, HSPB8, ODF2, ZNF770, EEF1AKMT3, POMT1, NFKBIE, SUZ12P1, FSTL3,
ZNF813, EML4, TAF15, GRWD1, CTAGE9, GJC1, DNAJC3, APH1B, HPSE, ERN2, GNAI1, SH2B2, ZNF329, DNAJC1, XRCC2, CDC42EP1, ACP2, JMJD4, HSD17B2, ASL, ASCC2, SLC25A40, MCRS1, TRPM2, SMG1,
TTBK2, FXN, OTUB2, KLC2, JCAD, EPHA4, SLC39A1, AXIN1, ABI3BP, MTG1, RNF126P1, TNS2, PLSCR4, FCHO1, CENPQ, RABL3, METTL25B, ARHGAP11A, CHST10, KIRREL1, ERCC2, LRIG2, H1-4, HIVEP1, ZNF212,
TTC33, MCOLN1, ERMP1, SYTL2, SLC31A2, ABTB2, LIN37, COQ10B, PIBF1, ORC1, H2AC11, TARS2, TAB1, SUGP1, NBEA, TSPAN12, PALMD, ANKEF1, XPNPEP3, RPGR, FBXL6, DLL3, CEP97
